Organism: Homo sapiens
Source: Harmonizome dataset Tahoe Therapeutics Tahoe 100M Perturbation Atlas
Set type: drug perturbation
Association: gene-drug perturbation associations by differential expression of gene following drug perturbation
Measurement: gene expression by RNA-seq

Increased expression (100):
- PDE4D (phosphodiesterase 4D)
- SERPINE1 (serpin family E member 1)
- NRIP1 (nuclear receptor interacting protein 1)
- CYP24A1 (cytochrome P450 family 24 subfamily A member 1)
- ARHGAP26 (Rho GTPase activating protein 26)
- PDE10A (phosphodiesterase 10A)
- SPTBN1 (spectrin beta, non-erythrocytic 1)
- GBE1 (1,4-alpha-glucan branching enzyme 1)
- STAT1 (signal transducer and activator of transcription 1)
- IMMP2L (inner mitochondrial membrane peptidase subunit 2)
- KLF7 (KLF transcription factor 7)
- CMIP (c-Maf inducing protein)
- FNDC3B (fibronectin type III domain containing 3B)
- MDM2 (MDM2 proto-oncogene)
- RNF213 (ring finger protein 213)
- DDX60L (DExD/H-box 60 like)
- SMAD3 (SMAD family member 3)
- UACA (uveal autoantigen with coiled-coil domains and ankyrin repeats)
- TGM2 (transglutaminase 2)
- PRELID2 (PRELI domain containing 2)
- PLOD2 (procollagen-lysine,2-oxoglutarate 5-dioxygenase 2)
- EEF2 (eukaryotic translation elongation factor 2)
- TBC1D22A (TBC1 domain family member 22A)
- EXOC6B (exocyst complex component 6B)
- RBMS3 (RNA binding motif single stranded interacting protein 3)
- GPRIN3 (GPRIN family member 3)
- BIRC6 (baculoviral IAP repeat containing 6)
- C1D (C1D nuclear receptor corepressor)
- DGKD (diacylglycerol kinase delta)
- HUWE1 (HECT, UBA and WWE domain containing E3 ubiquitin protein ligase 1)
- WWOX (WW domain containing oxidoreductase)
- EGFR (epidermal growth factor receptor)
- KDM4C (lysine demethylase 4C)
- SMYD3 (SET and MYND domain containing 3)
- SLC41A2 (solute carrier family 41 member 2)
- FLNA (filamin A)
- PTPRJ (protein tyrosine phosphatase receptor type J)
- MSN (moesin)
- ROBO1 (roundabout guidance receptor 1)
- PRKCE (protein kinase C epsilon)
- TBC1D5 (TBC1 domain family member 5)
- RIGI (RNA sensor RIG-I)
- PPFIBP1 (PPFIB scaffold protein 1)
- TRIM25 (tripartite motif containing 25)
- SP3 (Sp3 transcription factor)
- RAD51B (RAD51 paralog B)
- TNFRSF10B (TNF receptor superfamily member 10b)
- NFE2L1 (NFE2 like bZIP transcription factor 1)
- KIAA1217 (KIAA1217)
- DMXL2 (Dmx like 2)
- GPC6 (glypican 6)
- RPS2 (ribosomal protein S2)
- PCBP2 (poly(rC) binding protein 2)
- VPS13B (vacuolar protein sorting 13 homolog B)
- GPRC5A (G protein-coupled receptor class C group 5 member A)
- YEATS2 (YEATS domain containing 2)
- RARB (retinoic acid receptor beta)
- PDZD8 (PDZ domain containing 8)
- VPS13C (vacuolar protein sorting 13 homolog C)
- SKAP2 (src kinase associated phosphoprotein 2)
- MYO1B (myosin IB)
- ASCC3 (activating signal cointegrator 1 complex subunit 3)
- ANGPTL4 (angiopoietin like 4)
- NFAT5 (nuclear factor of activated T cells 5)
- LRBA (LPS responsive beige-like anchor protein)
- LAMA5 (laminin subunit alpha 5)
- RALGAPA1 (Ral GTPase activating protein catalytic subunit alpha 1)
- ETV6 (ETS variant transcription factor 6)
- AKAP9 (A-kinase anchoring protein 9)
- ADAM10 (ADAM metallopeptidase domain 10)
- KDM7A (lysine demethylase 7A)
- EIF2AK2 (eukaryotic translation initiation factor 2 alpha kinase 2)
- TDRD7 (tudor domain containing 7)
- SLC6A6 (solute carrier family 6 member 6)
- RIN2 (Ras and Rab interactor 2)
- NRG1 (neuregulin 1)
- NAV2 (neuron navigator 2)
- ADAM17 (ADAM metallopeptidase domain 17)
- BNIP3L (BCL2 interacting protein 3 like)
- HIPK2 (homeodomain interacting protein kinase 2)
- UBE2E2 (ubiquitin conjugating enzyme E2 E2)
- SBF2 (SET binding factor 2)
- CD44 (CD44 molecule (IN blood group))
- CCNL1 (cyclin L1)
- PFKFB3 (6-phosphofructo-2-kinase/fructose-2,6-biphosphatase 3)
- SS18 (SS18 subunit of BAF chromatin remodeling complex)
- HELB (DNA helicase B)
- CHD9 (chromodomain helicase DNA binding protein 9)
- BABAM2 (BRISC and BRCA1 A complex member 2)
- NFIB (nuclear factor I B)
- TBK1 (TANK binding kinase 1)
- ANO6 (anoctamin 6)
- MBD5 (methyl-CpG binding domain protein 5)
- ITGB5 (integrin subunit beta 5)
- SHB (SH2 domain containing adaptor protein B)
- CEP350 (centrosomal protein 350)
- GPATCH2L (G-patch domain containing 2 like)
- KIF16B (kinesin family member 16B)
- DST (dystonin)
- ACER3 (alkaline ceramidase 3)

Decreased expression (100):
GAPDH, TMSB10, AKAP12, FTL, VIM, RPS6, KRT81, TPT1, PTMA, MT1X, RPS19, MT2A, TM4SF1, AHNAK, RPLP1, S100A6, ACTG1, EIF1, IGFBP4, ANXA2, S100A10, RPS16, RPS24, UBC, CD55,
USP3, PHLDB2, AKR1C2, EIF4A1, RPL8, RPL19, PITPNC1, KCTD9, BASP1, RPL12, KRT7, HSP90B1, RPS27A, RPS21, ERO1A, RPL32, PAPPA, HSPA5, NUCKS1, RPL26, RAB1A, STC1, NAP1L1, RPS11, RPL23,
KRT18, RPS5, RPLP0, LMNA, RPS8, RPS13, PKM, RPLP2, CALM2, KDM3A, GNB1, RPL34, RPL7A, TMSB4X, RSL1D1, RPL11, NDRG1, IQGAP1, ALDH1A1, RPS14, TKT, ASTN2, CANX, RPS23, PNRC1,
ASPH, SMURF2, ZSWIM6, KPNB1, RPL36A, ATP1B1, H1-0, RPL35A, VCL, LOC112694756, IER3, MCL1, ALCAM, RPL18, TPM4, HDLBP, FBL, CD99, PGK1, FTH1, TPI1, KLF6, ACBD3, MARCKS, RRBP1

Set: Pexidartinib (hydrochloride)_A549
Pexidartinib (hydrochloride) perturbation in A549 cell line (Tahoe Therapeutics)
